Organism: Homo sapiens
Source: KEA3, kinase perturbations GEO library
Content: genes that change after a single kinase is perturbed (GEO study)

Genes (334):
CEBPD, BASP1, TMCO1, EFEMP1, TKT, PDCD4, RPL23, DYNLL1, AHCY, PABPC4, EIF3L, RPL24, ARV1, SCNN1G, IL20RB, ALDH3A2, BEX3, UBC, SPCS1, ACTG1, CCND3, GPX4, GHITM, TGFBI, HDAC1,
EIF3K, C12orf57, UQCRFS1, ATRAID, EIF3E, LAIR1, COMMD3, DECR1, PTMS, TUFM, LAMTOR2, CHCHD10, RPL13AP6, CYP1B1, PHB2, ALDH3A1, ATP6AP2, PSMB4, RPS12, MPC2, FGFR3, SSR4, BTF3, RPS14, ANP32B,
RXRA, PARP1, BBOX1, CIRBP, ID3, RPL11, CDC37, PRDX6, TMX2, TP63, COX6B1, SLC25A3, DANCR, ARL6IP5, FBXL16, FASN, PRPF8, ATP5PD, FAU, PNPO, POLR2A, ATP5MC2, CTSD, ASS1, CREG1,
ATP5PO, PIR, DDB1, COX5B, EMC3, NDUFB5, NOP53, KRT6A, ERGIC3, RPSAP9, DSG3, SCPEP1, RPS10, UBAC1, EIF4B, ATP5PF, DSP, TAX1BP3, SPATS2L, OAZ1, ABHD5, LIPA, TSC22D3, AVPI1, NINJ1,
EIF3D, RNA28S5, RPL18A, RPL19P12, BCL6, HADHB, COX8A, EEF1G, S100A10, EPHX1, NONO, YWHAQ, TGFBR3, RPL17, RGS2, MKRN1, CERS6, EFNA1, RPS21, UBB, TMEM258, LAMTOR4, PTTG3P, SCARB2, KRT17,
GRINA, RPS24, ATP5F1A, ECH1, TMEM59, AKR1C3, HIGD2A, IRX2, HNRNPA1P33, SUN2, TNFRSF21, PARK7, MAOA, CDKN1A, NDUFB11, PRCP, LY6E, LAMC1, QARS, FLOT2, CTDSPL, CLTB, BSG, DSC3, KRT15,
PTDSS1, SRSF6, CAV1, WDR6, TPRG1L, KRT5, NUPR1, EMC7, HOXA5, ARL6IP1, EIF3H, JUP, COXFA4, CYBRD1, MRFAP1, SLC25A5, IRF2BPL, ATP5MG, IMPA2, ETS2, SFRP1, CDC25B, NUCB1, LAMA5, TMEM43,
SLC2A1, ZNF219, SEC61A1, RPS26, GALNT11, AP2M1, MIOS, CAVIN1, NFKBIA, RPL37A, PSAP, PRDX1, RPL6, SRRM2, NOTCH1, TBC1D2B, RBMX, ATP1A1, CITED2, YWHAZ, EEF2, NFE2L1, MAPK6, SERF2, GSTP1,
GPSM2, NCSTN, H4C3, PPP1CC, SGPP2, SCNN1A, RPS4X, HNRNPA1P10, CDH3, TRMT112, JTB, HMGN2, TMA7, UQCRC1, MFGE8, TENT5B, MT1A, STOM, MIF, ATP5F1D, CCNI, SQSTM1, ALDH9A1, FANCE, MT2A,
GNS, APEX1, CCND2, TMT1A, RAB7B, SLC25A6, LPIN1, PPP2R1A, AHNAK2, RPS5, TIMP1, PCBP1, NUCKS1, PSMB5, GSTK1, SCAP, PABPC1, SPINT2, ITM2B, ETNK2, SLC3A2, MAFB, TMEM183BP, HSPB1, SNHG7,
PTTG1, AKR1C4, RAB5B, COX6A1, DAZAP2, MYL6, RPL27A, PTBP1, MYL12B, MXD4, SESN1, CYC1, CALM3, KRT14, EIF4H, PIK3R2, CST3, MDH1, TECR, SLC7A5P2, ATP5F1B, CCDC6, JUND, ELOB, MYH9,
DUSP1, COQ9, NDUFS5, PTK2, EIF3F, SLC7A5, TRMT5, APRT, SDCBP, FLRT3, BTG1, MGST2, LAMP1, NFE2L2, NSA2, LTA4H, COX4I1, CYB5R3, GLUD1, NDUFS3, TOP2A, RBM22, CLNS1A, ALDH7A1, IFNGR1,
NDUFA2, YBX1, FTL, NDUFA3, NPC2, CD81, RPL12, NDFIP2, TOMM20, RPL13A, KRT10, EIF1, ZNF395, BTG2, IMPDH2, RPS28, FKBP5, MDH2, IRX3, RPS3A, RPL4, MT1X, TMEM14C, COL17A1, RPL15,
S100A4, EZR, PPT1, LITAF, RPL18, SARAF, EIF4G2, PSMB6, PRODH

Set: ERBB2 OE HUMAN GSE43907 SAMPLE 2243
